Organism: Homo sapiens
Source: CM4AI KOLF21J CRISPRi Gene Perturbation Atlas, Harmonizome

Up-regulated genes (216):
ABRA ACOT12 ADAM7 ADH7 AKR1C2 AKR7L AMIGO3 ANAPC7 ANKRD22 ANXA8 AOC3 APOBEC3D APOBEC4 ARHGAP11B ASB4 BAAT BDKRB2 BEST3 BLVRB BPIFC C11orf87 C16orf78 C1orf162 C3orf22 CARD18
CD5 CD5L CDH10 CDRT15L2 CELF3 CHIT1 CHRNA6 CHST10 CLEC4G COL6A6 COPS2 CPQ CRELD2 CSN2 CTSA CX3CR1 CXCL13 DBF4 DDI2 DEPP1 DLX3 DRD4 EDEM3 EEPD1 ELOVL3
EMP1 ENPP3 FAM151A FAM153A FAM161A FAM163B FAM240A FAM81A FAM86B1 FBXO30 FILIP1L FOXI2 FXR2 GABRR2 GALR3 GATA2 GCNT3 GCOM1 GIMAP4 GLRA3 GNA14 GOLGA6A GOLGA8M GPD1 GPR22
GPR75 GTSF1 H2AC1 H2BC10 H4C12 H4C15 HBZ HLX HMCN1 HMX1 HPGDS HRG HTD2 HTRA4 IDH3A IGIP IHO1 IL26 IP6K3 IRX1 ITGA8 ITIH6 JCHAIN KCNIP1 KCTD21
KL KLHDC3 KRT3 KRTAP1-3 KRTAP13-4 KRTAP4-3 LAMC1 LDHAL6A LGI1 LHFPL7 LMX1A LOC124903317 LOC124905976 LPO LRRC15 LRRN4 LRTM2 LYNX1 MAGEA2B MAL MDGA1 METTL23 MMP3 MORF4L1 MRGPRX3
MS4A2 MS4A4A MTTP MYOCOS NPAP1 NPBWR1 NR1I3 NXPE1 OLAH OR3A1 OR52E5 PABPC1L2B PAXBP1 PCDHGA12 PCDHGB2 PCDHGC4 PEAR1 PI16 PITX3 PLA1A PLEKHG7 POU6F1 PRR18 PRSS27 PRSS56
PSMG4 PTPRE QNG1 RAB44 RAET1E RANBP3L RGCC RIMBP2 RSAD2 RSPO3 SAPCD1 SCN4A SCRT2 SERPINB5 SIX3 SLC22A9 SLC25A31 SLC25A45 SLC6A7 SLC7A14 SMIM32 SOWAHB SPAM1 SPANXN4 SPATA13
SPATA31G1 SPATA31H1 SPEGNB SPEM1 SPINK6 SPINT3 SREBF1 STK38L SYNGR4 TACR2 TAF8 TECRL TESK2 TEX101 TEX35 TEX52 TIMP1 TLR1 TMEM42 TMEM88 TMEM89 TNFSF15 TNS4 TRIML1 TSPAN16
TTLL9 TUBA4B UCP2 URM1 VAV1 VSIG10L2 VSTM5 VSX2 WASHC1 WDR87 XCL1 ZNF160 ZNF319 ZNF384 ZNF556 ZSCAN23

Silenced gene: ZNF229
